Organism: Homo sapiens
Source: Harmonizome dataset CMAP Signatures of Differentially Expressed Genes for Small Molecules
Set type: small molecule perturbation
Association: gene-small molecule associations by differential expression of gene following small molecule perturbation
Measurement: gene expression by microarray

Increased expression (100):
LPCAT4, CATSPERB, RAD52, PER2, TJAP1, NUMA1, CACNB1, KLF12, HDAC7, RFPL3, PIP5K1A, SLC7A8, MGC12488, EMID1, EGFR, TCF4, ITIH2, VAV2, NOCT, PDE6B, MSL3, SCAPER, DCAKD, EFR3B, SMG7-AS1,
BAHCC1, ZNF783, PTGDS, ISG20, TAF4B, MARK4, VSNL1, SPTBN1, TNKS2, C1QL1, FLOT1, GDNF, EMSY, SLC24A1, VAC14, PCDHB8, PPP3R1, CA5B, POM121L2, TRIM36, CCL5, MBNL2, DLC1, ELP6, SYNJ2,
SLC45A2, ATP2B4, RYR1, LINC00312, MTCP1, CDC25A, AKT2, MAPRE3, SYMPK, HPS1, SCAND2P, FLJ11292, OR7E24, SEC24D, AP1S1, RNF126P1, MPO, RUNX1, EPS8L1, OVGP1, MYL10, ARHGAP1, SLC1A7, SLC1A4, DRP2,
RPL7, DNPH1, CYP2E1, TNFRSF25, PMEL, FRS3, PVR, PFDN6, CMKLR2, SLC4A4, ZNF37BP, ASB1, PODNL1, PCDHB6, NDUFB8, NBL1, MAOA, HIRA, ZNF79, ARFGEF2, APOBEC3C, ERCC2, DOCK10, GHRH, IGF1R

Decreased expression (96):
- GID4 (GID complex subunit 4 homolog)
- METTL25B (methyltransferase like 25B)
- IPPK (inositol-pentakisphosphate 2-kinase)
- IMPACT (impact RWD domain protein)
- MED24 (mediator complex subunit 24)
- KDM5C (lysine demethylase 5C)
- NRGN (neurogranin)
- ZNF211 (zinc finger protein 211)
- MT1H (metallothionein 1H)
- KLHL25 (kelch like family member 25)
- C10orf88 (chromosome 10 open reading frame 88)
- USP20 (ubiquitin specific peptidase 20)
- CDKL3 (cyclin dependent kinase like 3)
- MRNIP (MRN complex interacting protein)
- TFF2 (trefoil factor 2)
- PCDHB3 (protocadherin beta 3)
- PLCB3 (phospholipase C beta 3)
- GCA (grancalcin)
- ACSF2 (acyl-CoA synthetase family member 2)
- OR7E47P (olfactory receptor family 7 subfamily E member 47 pseudogene)
- DSCAM (DS cell adhesion molecule)
- FBXO31 (F-box protein 31)
- CCNO (cyclin O)
- DHRS3 (dehydrogenase/reductase 3)
- NLK (nemo like kinase)
- BCL11B (BCL11 transcription factor B)
- KRT13 (keratin 13)
- COPS7B (COP9 signalosome subunit 7B)
- SLC16A6 (solute carrier family 16 member 6)
- PCNX4 (pecanex 4)
- TMEM260 (transmembrane protein 260)
- MUL1 (mitochondrial E3 ubiquitin protein ligase 1)
- MXD3 (MAX dimerization protein 3)
- WDR25 (WD repeat domain 25)
- MAP9 (microtubule associated protein 9)
- PITPNM1 (phosphatidylinositol transfer protein membrane associated 1)
- TRPM4 (transient receptor potential cation channel subfamily M member 4)
- MB (myoglobin)
- ERMAP (erythroblast membrane associated protein (Scianna blood group))
- CRELD1 (CRELD disulfide isomerase 1)
- ZNF8 (zinc finger protein 8)
- FGD1 (FYVE, RhoGEF and PH domain containing 1)
- GAMT (guanidinoacetate N-methyltransferase)
- MTNAP1 (mitochondrial nucleoid associated protein 1)
- CCP110 (centriolar coiled-coil protein 110)
- TBX19 (T-box transcription factor 19)
- ACSL4 (acyl-CoA synthetase long chain family member 4)
- IFI35 (interferon induced protein 35)
- PKD2 (polycystin 2, transient receptor potential cation channel)
- MON1B (MON1 vesicular trafficking associated B)
- STK16 (serine/threonine kinase 16)
- ERCC5 (ERCC excision repair 5, endonuclease)
- VAX2 (ventral anterior homeobox 2)
- GTF3C5 (general transcription factor IIIC subunit 5)
- GPR87 (G protein-coupled receptor 87)
- ADAM15 (ADAM metallopeptidase domain 15)
- DNMT3A (DNA methyltransferase 3 alpha)
- GTF2I (general transcription factor IIi)
- CAPG (capping actin protein, gelsolin like)
- DRC8 (dynein regulatory complex subunit 8)
- NUS1P3 (NUS1 pseudogene 3)
- RNASEL (ribonuclease L)
- FKBP10 (FKBP prolyl isomerase 10)
- SNORA21 (small nucleolar RNA, H/ACA box 21)
- MAP3K20 (mitogen-activated protein kinase kinase kinase 20)
- CD302 (CD302 molecule)
- ZNF665 (zinc finger protein 665)
- CLEC16A (C-type lectin domain containing 16A)
- TNS2 (tensin 2)
- SLC39A7 (solute carrier family 39 member 7)
- AP4M1 (adaptor related protein complex 4 subunit mu 1)
- JADE3 (jade family PHD finger 3)
- TBC1D17 (TBC1 domain family member 17)
- MYLIP (myosin regulatory light chain interacting protein)
- GFOD1 (Gfo/Idh/MocA-like oxidoreductase domain containing 1)
- C5 (complement C5)
- OGDH (oxoglutarate dehydrogenase)
- ASH1L (ASH1 like histone lysine methyltransferase)
- RAB30 (RAB30, member RAS oncogene family)
- HAUS6 (HAUS augmin like complex subunit 6)
- ZNF276 (zinc finger protein 276)
- BRPF1 (bromodomain and PHD finger containing 1)
- MOGS (mannosyl-oligosaccharide glucosidase)
- PARP16 (poly(ADP-ribose) polymerase family member 16)
- NKRF (NFKB repressing factor)
- HSD17B1 (hydroxysteroid 17-beta dehydrogenase 1)
- TRAF6 (TNF receptor associated factor 6)
- FAM86C1P (family with sequence similarity 86 member C1, pseudogene)
- FPGS (folylpolyglutamate synthase)
- SOWAHC (sosondowah ankyrin repeat domain family member C)
- FGD6 (FYVE, RhoGEF and PH domain containing 6)
- GPRASP1 (G protein-coupled receptor associated sorting protein 1)
- IRF1 (interferon regulatory factor 1)
- SLC68A1 (solute carrier family 68 member 1)
- SHARPIN (SHANK associated RH domain interactor)
- CHKB (choline kinase beta)

Gene list: ciprofloxacin-1522
